Organism: Homo sapiens
Source: Harmonizome dataset Tahoe Therapeutics Tahoe 100M Perturbation Atlas
Set type: drug perturbation
Association: gene-drug perturbation associations by differential expression of gene following drug perturbation
Measurement: gene expression by RNA-seq

Increased expression (100):
MEST, GAPDH, PRELID2, OGA, ZNF292, PABPC1, SRRM2, VEGFA, EEF2, MT2A, PDGFC, CDK19, PJA2, TRA2A, RPL11, HMGB2, RNF130, GSE1, BNIP3, LOC112694756, MED13L, EEF1A1, RPS2, SREK1, KDM6A,
PRRC2A, FER, RPL3, ENO1, MKI67, ZNF638, NBAS, LUC7L3, FGFR2, HNRNPM, ZFAND3, RAD23B, G3BP2, ZMYM2, CABIN1, NEK7, PABPN1, PDE4B, YEATS2, SRSF11, RBM39, UBR5, TM9SF2, POLR2B, PTP4A1,
PHF20, FBXL7, HIF1A, ATP8A1, TOP2A, MIS18BP1, DIPK2A, UBR4, GPR107, MATR3, KMT2C, SNRNP200, ITGAV, VPS13B, RPL12, DNAJC2, RPL27, SUCO, HACE1, MBD5, RBM25, EYA1, SYNCRIP, PER1, B2M,
BHLHE40, RNF150, CENPE, ZNF608, TCERG1, METAP2, TPD52, PDIA3, PCDH7, NDFIP1, USP3, PARP8, GAS2L3, NUDCD3, SPTAN1, APP, RPSA, HOXA3, RPL13A, MLLT10, KIF23, RPL28, SNRPC, EEF1G, PNISR

Decreased expression (100):
CADM2 VIM PRKG1 SCD HMGA2 HSPA5 SOX4 HNRNPU PEG10 TSHZ2 MGP TPM4 TPK1 IER3 TRIO HSP90AB1 ITGB1 CUX1 CTBP2 VCL CANX GMDS RANBP17 SENP6 RPS27A
TEAD1 CDK13 HNRNPC AKAP12 RPL34 SYNE2 MSRB3 JMJD1C FAF1 NIPBL AHNAK DEK MTHFD1L NBEA EIF4G3 ATRX CD55 RSU1 BAZ2B STXBP5 ZNF106 MAP1B HMGA1 TTC3 RPS24
SHISA3 KANK1 FBXO11 BPTF RACK1 RAB7A CDK6 PTMA TBL1XR1 DLG1 MEOX2 SLC38A2 RPS3 PPP6R3 ADIPOR2 MYOF WBP11 TCF12 GPATCH8 TPR FNDC3B MAML3 MED13 MACF1 B3GALT1
HIVEP2 IARS1 DOCK1 LRRFIP1 INTS6 TJP1 EPB41L5 CREBBP SMG1 TMEM41B ARIH1 LRPPRC LMO7 UBE2D2 GARS1 ARHGAP5 RPS13 TRMT11 RPL23 ZMIZ1 CLIP2 RPS23 FBXL2 FLNB PRAME

Set: Dimethyl fumarate_AN3 CA
Dimethyl fumarate perturbation in AN3 CA cell line (Tahoe Therapeutics)
